Gene set: CPC014 NPC 24H-axon1408-10.0
Species: Homo sapiens
Database: Enrichr library LINCS L1000 Chem Pert
Set type: genes differentially expressed after treatment with a drug or compound
Resource: https://clue.io/

Up-regulated or higher (74):
ABCC8 ACAA2 AHCYL2 AKIRIN2-AS1 AKR1A1 ALOX5AP APOA1 ASAP3 ASS1 ATP6V0E1 AVEN BAZ2A BCLAF1 CAND1 CDC14B CEP104 CEP170 CHRNA4 CLCNKB CMPK1 CORO1A CPNE3 CRB1 CREBL2 DBP
DHRS12 ERAP1 ETF1 EXOG FKBP14 GGCX GOSR1 HDGFL3 HLF IFIT2 IFNA2 IFT81 IL1R1 IL6ST ISL1 ITPR1 JPT2 KIF2C MRPL24 NAP1L1 NOP14-AS1 NPAS1 NPEPL1 NRG1 NRSN2
NRTN OTOF PIGB PPP1R14B QTGAL RAD50 REEP4 RNMT RPA1 RREB1 SLC35F2 SOX11 STK10 TARBP1 TBC1D13 TEX41 TM4SF1 XPO7 ZNF783 ZNF79 ZNF821 ZNHIT2 ZNHIT3 ZNHIT6

Down-regulated or lower (58):
ACSBG1, AKT1, ALDH18A1, ALDH9A1, ALDOA, ALG12, ALX3, AMACR, APBB2, ATF7IP, B9D2, BHLHE40, BLCAP, CA4, CA6, CDKN2D, CLEC1B, CLEC2B, COL10A1, COL16A1, COL5A3, COPS7B, DCUN1D4, DDIT4, DKFZP434A062,
DNAH3, DSP, DTNA, DUT, ELK4, ELOC, EPM2AIP1, EPN1, FAM149B1, FAM153A, FAM162A, FAS, GFRA2, GHRHR, HDAC6, HESX1, HFE, IDS, KPNA6, KRT4, LMX1B, NR0B1, NR0B2, PDE4DIP, PMM2,
PPFIBP2, PPIA, PPWD1, PUF60, TBPL1, UBR5, UTP25, WASHC4
